Organism: Homo sapiens
Source: Enrichr library LINCS L1000 Chem Pert
Set type: genes differentially expressed after treatment with a drug or compound
Resource: https://clue.io/

Up-regulated or higher (125):
ABCA1 ABLIM1 ACAT2 ACRV1 AGTPBP1 AKAP9 AKR1B1 ALDH2 ALDH3A2 ALOX5AP AMPH ANO1 ANO2 AP2S1 APMAP ARL1 ATG9A ATP2B2 ATP2B3 ATP5F1D ATP6V1E1 BMP7 BNIP3L BTN3A2 C6orf62
CACNA1I CALHM2 CALU CAMK2G CARMIL1 CASC3 CASP1 CCDC177 CCHCR1 CCN2 CD84 CDC14B CDK4 CES1P1 CHMP4A CLEC16A CNIH4 CNOT4 CREB3L1 CREBL2 CYLD DAG1 DCAF11 DDB2 DDIT4
DDX28 DDX4 DICER1 DIPK2B DLK2 DYNC1LI1 ELP4 ENPP1 ENTPD4 ETHE1 FAM184A FBXO24 FGFR2 FN1 FOXL1 FZD9 GABRA6 GAPDH GDF10 GJA4 GMDS GTPBP4 HADHA HDGFL3 HIGD1A
HLA-DRA HLF HMGXB4 HNRNPAB HNRNPL HSPH1 HTR3A HUNK IL6ST INPP5K ITCH ITGAE KATNA1 KIF18B LANCL1 LCP2 MAB21L1 MELK MPC2 NOX4 NR1H2 NT5C NXT1 OAT PKP3
PNP PREPL PRMT8 PRPF18 PUS7L RTN3 RUSF1 SEPTIN6 SLC25A46 SLC35B1 SPACA9 TAF1A TATDN2 TCF3 TGFBR2 TMEM230 TMEM97 TNFRSF25 UBE2C UBE2L6 UBOX5 USP14 VAMP3 WASHC3 ZNF287

Down-regulated or lower (152):
MSH6, CFLAR, CTBS, CEP85, LCOR, ZNF862, CACNG5, CYP1A1, ZNF783, PPFIBP2, PDIA4, E2F4, ARHGAP25, PHKG2, CHD7, IL22RA1, PRAMEF11, ARID5A, KIFC3, ARMC9, CIB2, CNOT3, CATSPERG, OAZ2, ASB9,
COL4A3, EID1, ASGR1, CCR1, ERLIN1, CHRNA9, EGR1, PIGB, CAPRIN1, CCDC91, PRDM16, HAX1, ZNF787, RGS9, CLOCK, COMT, BCR, ITPR1, LILRB2, PPP2R2D, IFRD1, CSNK1G1, CEP97, FUBP1, PTBP2,
AMT, PLK1, PDE4A, PTPN13, BCLAF1, NAXD, NPHS2, FAM50A, RRP8, EHMT1, CAPNS1, CLTA, CCDC57, AMZ2, SMARCD2, CCDC22, C2CD2L, PPIA, JUN, DBH, RNMT, IER3IP1, ARHGEF16, KLHL35, FOXG1,
GAR1, NUP93, ALG12, IPO9, CDHR1, IKBKE, CNOT8, ZNHIT3, CHRDL1, KCNF1, EIF3M, ACTL8, CHIC2, POU5F1P4, CNIH1, PRR16, ZNF79, CR2, VCAN, IFI44L, MFNG, AKR1A1, IFNGR1, PPP2R5D, KCNQ2,
THAP11, TXLNA, ACO2, ESRRA, CACNG4, ADAM17, PTPN21, CYB5B, CALB2, TESK1, CIZ1, PAN2, ZNHIT2, ATP6V1D, MUC1, CTSB, GAD2, RRN3, COL8A2, ATG3, HSPB1, ALOX5, NPHP4, H4C4, CAMK2B,
DPF2, IKBKB, FOXD2, PPARG, CHRNG, NRG1, AKR7A3, CPNE6, PIGH, ALDH7A1, DAPK1, NPHS1, ADAM28, CACNB1, ANK2, IQGAP1, ARFIP2, ZMIZ1, GLP2R, CENPE, AKIRIN2-AS1, NUP62, GOSR1, CEMIP2, APEH,
DENR, MAIP1

Gene list: CPC016 SKB 24H-camptothecin-10.0
